# CRCGN016_MCF10A.TP53.M_24H:A08

Organism: Homo sapiens
Source: Harmonizome dataset Carcinogenome Chemical Perturbation Carcinogenicity Signatures
Set type: small molecule perturbation
Association: gene-small molecule perturbation associations by differential expression of gene following small molecule perturbation
Measurement: gene expression by L1000 assay

2,2',3,5',6-pentachloro-1,1'-biphenyl 32.71 um perturbation at 24 h in MCF10A.TP53.M (Carcinogenome)

Increased expression (7):
SLC37A4, GARRE1, TBX2, GNA15, ACAA1, BDH1, STK25

Decreased expression (6):
- DYNLT3 (dynein light chain Tctex-type 3)
- DNM1L (dynamin 1L)
- YARS2 (tyrosyl-tRNA synthetase 2)
- CORO1A (coronin 1A)
- FEZ2 (fasciculation and elongation protein zeta 2)
- ZNF322 (zinc finger protein 322)
